Organism: Homo sapiens
Source: Enrichr library RNAseq Automatic GEO Signatures Human
Set type: genes differentially expressed between conditions of a GEO RNA-seq study

Up-regulated or higher (250):
PYURF, ICA1L, RPF2, CACNA2D1, TMEM88, CRCP, CTB-50E14.5, OFD1, BID, EEF1AKMT2, PTBP3, GNB4, NPFFR1, ZNF492, RP11-437B10.1, IFRD1, OSBPL6, BIRC3, RP11-49K24.6, RWDD2A, PURB, HYLS1, PLLP, RND3, RYBP,
LHX4, SNAP23, CHST11, ABCB10, SLC7A11, CTD-2331H12.5, STK33, BCAT1, RP11-572P18.1, CDK2, TNFAIP3, C1D, BCAS4, AC023908.1, SLC35A1, CXCL8, DCUN1D1, ZCCHC3, CCDC186, FAM76A, SLC37A3, ZNF583, PCGF6, LRRC49, SEPTIN7,
KLHL7, TATDN3, C8orf88, CDK3, ODAD4, RP3-382I10.7, HEATR3, TMED4, ORC3, CDC42SE2, PPP2R5A, ZNF100, ANGEL2, FOXN2, DDAH1, DNAH14, GLOD4, RBMS3, RSPH3, DENND6A, ZACN, WASH4P, SLC35B3, SPRYD7, SELENOK,
DNAAF4, BBOF1, RP11-23J9.7, MMGT1, C1orf74, NFKB2, CLTC, JMJD7-PLA2G4B, ZNF621, SGMS2, TAS2R14, SLC60A2, ZNF724, CD164, EVI5, FAM162B, ST3GAL2, C17orf75, HPF1, PCGF5, TMEM64, RHD, DR1, ABCC6P1, FUT4,
DDX60, USP46, MTCP1, NLK, NOL9, HTATIP2, DTWD2, SEC62, SYNJ2BP, MICU2, RP11-322E11.6, OTULIN, SUCO, CARINH, TMEM184A, MEX3C, CCDC150, PROSER1, NOX5, RLIG1, DYNLRB1, KATNBL1, ZNF418, ZNF28, IFI44,
RP11-408P14.1, SLC26A2, VASP, SCN5A, PMAIP1, SLC16A12, RPS28P7, GPR137C, PLAGL1, MAP1LC3B2, GRPEL2, EIF3CL, BCDIN3D, POLK, ING3, HNRNPLP2, FSD2, EOGT, ABHD1, ZNF542P, ZNF695, CEMP1, GNPTAB, ATP11C, RCAN1,
FAM156B, MRPL39, DNAJC10, PRDM7, OSBPL9, ETNK2, SERF1A, LA16C-306E5.2, TBL1XR1, UTP23, ARL5B, TICAM1, ITGAV, ZNF420, LOC102724594, YPEL2, TIPRL, RP11-345J4.5, RASA4CP, SH3YL1, RP11-62J1.3, ARID4B, PXMP2, ANKRD19P, TMEM50B,
SUZ12P1, C12orf60, ERO1A, POU2F1, RGPD3, DPH6, CROT, RIGI, AKR1B15, JOSD1, RP11-574K11.31, AC008522.1, UHMK1, RNF170, RASA2, ZUP1, MTMR6, SEPSECS, MAGI1, ELOVL7, PET100, MDM2, RP11-552F3.12, WAPL, UBXN2A,
TBX19, SDHAF2, YIPF4, PSME3IP1, GNL3L, SLC46A1, MCMBP, RIPK3, PBX3, SLC30A1, FZD6, IMPA2, PRRG2, ELAC1, KBTBD2, ZNF431, UBXN2B, GS1-124K5.2, LSM11, KIF3B, CMTM6, BLOC1S6, RP11-302B13.5, HOPX, NAE1,
DCP2, CATSPERH, BTG3, C22orf23, VPS36, ZNF736, RP1L1, LARP4, AC012358.4, NRSN1, AUNIP, GBA1LP, MARVELD3, CDS1, DENND5A, RAP2A, GOSR1, ARPC5, DENND2C, USP42, FGD6, NIPA2, HAPSTR1, MXD1, GOLT1B

Down-regulated or lower (250):
AARS2, ABCB5, ABCF1, ABCF3, ABHD14A-ACY1, AC006116.27, AC009133.22, AC090094.1, AC090498.1, AC096949.1, AC129492.1, ACKR3, ADCY1, ADGRL1, AGPAT4, AL513122.2, AMER1, AP000275.65, AP2A1, APEX1, APOM, ARHGEF18, ATXN1L, B4GALT3, BCAS3,
BCKDHA, BTBD8, C14orf93, C19orf47, CBFA2T2, CCAR2, CCDC97, CD2BP2, CDH22, CDK16, CEP170B, CERK, CHD7, CHST10, CLUH, CPSF7, CSNK1E, DCAF1, DDX10, DDX54, DGCR2, DGKQ, DHX16, DHX37, DNAI3,
DNAJB2, DNAJC11, DNAL4, DNM1P51, DNM2, DNMT3B, DRC4, DTX3, DUS3L, DVL2, E2F4, EFNA3, EVI5L, EXOC7, EYS, FBXL19, FBXO10, FLCN, FOXO4, FRAS1, FSBP, GJA9, GNA12, GNL3LP1, GOLGA8R,
GPHRA, GSPT2, GTF2F1, GTF2H2C, GTPBP6, HDAC4, HECTD3, HERC2, HIF1AN, HUNK, HYDIN, INTS15, IPO4, KLF13, KLHL12, L3MBTL2, LARP1, LRFN3, LRIG1, LRP5L, LRRC14, LRRC56, LRRIQ3, LSM12P1, LSM14B,
LY6G5C, LZTS2, MAP2K7, MAP3K10, MAPK7, MCM9, MDN1, MEGF8, MESP2, METTL13, METTL16, MICU1, MITF, MLLT1, MLST8, MMP14, MN1, MOCS3, MOSPD3, MRPL37, MRPL49, MRPS2, MSRB1, MT-CO2, MTCO1P12,
MTERF1, NACC1, NACC2, NAT10, NBPF2P, NCDN, NCKAP5, NDUFS7, NELFA, NMT1, NOP9, NR1I3, OGFR, OPLAH, OSCP1, OTUD7B, PAAF1, PANK4, PARD6A, PCDHA5, PEX16, PHAF1, PHF23, PHF8, PIP4K2B,
PLA2G4B, PLAGL2, PLEKHM2, PLXNB1, PLXND1, PMS2P7, PNPLA2, POLDIP2, POLL, POM121C, POMT2, PPM1E, PPM1L, PRR12, PSKH1, PTCH1, R3HDM2, RAB11FIP1P1, RAB40C, RAB43, RABL6, RARA, RBM19, REPS2, REXO1,
RHEBP1, RIC1, RNF103-CHMP3, RNF44, RP11-136C24.3, RP11-244H3.4, RP11-315D16.2, RP11-449H3.3, RP11-544M22.13, RP11-548K23.11, RP11-717K11.2, RP11-777F6.3, RP5-1022E24.6, RPL23AP42, RPTOR, RTN4RL2, RTP4, SACK1F, SAFB2, SAMD4B, SCAF4, SETDB1, SIDT2, SLC22A23, SLC25A42,
SLC25A6, SMCR8, SOX13, SPATA2, SPRYD3, SRCAP, SUPT6H, SUV39H1, TACC2, TAF15, TBC1D13, TBC1D20, TBC1D25, TCF20, TEN1-CDK3, TEX2, TGIF2, TIMM44, TMEM201, TMEM250, TMEM94, TOMM40L, TTLL1, TTLL6, TYW1,
U2AF1, UBE2O, VTI1A, WDR4, WDR81, WDTC1, YLPM1, ZBTB17, ZBTB22, ZBTB26, ZBTB4, ZBTB45P2, ZBTB7B, ZER1, ZFP41, ZFYVE1, ZNF142, ZNF304, ZNF490, ZNF589, ZNF646, ZNF687, ZNF775, ZNF784, ZSWIM9

Set: Adipose Sint Sirnd3 Kd GSE134870 1
Study: GSE134870
